Organism: Homo sapiens
Source: Harmonizome dataset LINCS L1000 CMAP CRISPR Knockout Consensus Signatures
Set type: gene perturbation
Association: gene-gene associations by differential expression of gene A following perturbation of gene B
Measurement: gene expression by L1000 assay

Increased expression (250):
HSPA1A COL11A1 LTF SOX9 ASPN GPRC5B UCHL1 ZEB1 JAG1 COX7A1 RCBTB2 THBS4 GARS1 MAL LPAR6 MFAP5 CEL SLN GUCY1A1 RRAGD C3AR1 TPPP3 RELN TIMP3 ZIC1
RPP38 IARS2 CRYAB KLHL9 KLHL24 S100A7 AOPEP SOX11 EGFL6 SULF1 SCD5 NRCAM ZNF395 COMP MEN1 SAP30 DKK1 CSRP2 COL5A2 GRIA2 HEY1 ZSCAN18 SERPINA3 LOX GNAS
PCNA TWIST1 AZGP1 DCN FXR1 NMU HOXB6 IGLL1 FRMD4B COL3A1 CXCL2 HSPA2 ROBO1 CCNB1IP1 MAP1B FMOD MSMB SLC16A6 STMN2 FRZB RND3 KLHL41 ARID4A GLUL SLC2A5
MAF CAPN3 RAB13 EMX2 AKAP12 TCTA HMGCS1 KANK1 IQCK DNAJA3 STAM ACTA1 DERA RTN1 THBS2 TTN MBNL2 IFRD1 OLFML2B GALNT2 C5AR1 SPOCK1 ST18 DOK5 MTUS1
ACAA2 LRRC15 DDR2 SHB CFB RIN2 ARHGEF3 MAB21L1 MSMO1 VGLL4 PCOLCE HSPB1 SH3BP4 IL1R2 RGS3 MYL1 DLK1 CCL20 CD163 JUND NPEPL1 ANK2 RARRES2 HLA-DQA1 RFTN1
VSIG4 ZNF544 RCAN2 NFAT5 UBAP2 LGALS3BP MYBPC1 INHBA MDK LIMS1 DCLK1 SUPV3L1 APOLD1 MYL2 CCN3 GADD45A C1S MXRA8 C14orf132 SHOX2 PPP1R3C GIMAP6 A2M NFKBIE GOLGA8H
ANGPT1 PLCL1 MFAP2 FAM171A1 CP ZNF423 TUBB2B AREG OPHN1 CLDN10 CHN1 DSC2 MKNK1 TNNI2 PAX6 RGS16 GPSM2 RYR1 BEX4 UCK2 EIF5A KCNJ8 MAGEH1 KRT14 CKM
SEPTIN10 ANP32B CHI3L2 EMP1 HSPA6 MEIS1 CENPF HAMP FBN1 DNAJC2 VCAM1 KIF1A AUTS2 MYH2 PLIN2 TRAF5 ACTA2 MEF2C PLA2G2A RGCC CCP110 SOCS2 NAB1 C3 TYMS
SYNDIG1 POLR2J LGR5 DRC9 AEBP1 BGN PTH2R HSPB7 IARS1 MYOT KDM3A PDLIM3 TNNC2 PLXND1 RHOB TFRC FHL1 BBOX1 POSTN NPIPA1 GPX7 CIAO2B ADCY2 HSPH1 CSF1R
TIMM9 GPM6B METTL5 LRRC17 ESF1 CD74 NAMPT SPAG7 BACE1 PRRX1 PKD1P1 MAP1A SYT1 AKAP9 TMEM204 ZNF43 CALML5 CLU NRN1 MMP3 ZNF274 CNN3 RAB8A ZNF91 IGF2R

Decreased expression (249):
CXCR4, SPINK1, FBP1, GSTM3, JCHAIN, S100A10, SEL1L3, SFTPA2, PAK1, SFTPB, CDH1, KRT8, SFTPC, GSTA1, LPCAT1, CCNF, AMMECR1, LYZ, ADAT1, AQP3, MICALL1, TFF1, RAB25, DCPH1, TMT1A,
PRDX2, PPARG, SERPINA1, MAOA, XPO7, AGR2, IDO1, CDCA4, PXDN, PCCB, PDZK1, DHRS2, DCXR, CA2, LCP1, GZMK, FZD5, CTNNAL1, CD9, FGFR3, MNAT1, CPVL, DHCR24, SLC27A2, RAB4A,
C4BPA, TST, ANXA9, QPCT, SERPINE2, PCTP, NKX2-1, FASN, TFF3, FMO5, AKAP7, TGM2, SUB1, AKR1B10, MS4A1, DHRS9, ADI1, PRR7, HOMER1, SCPEP1, C7, SCNN1A, MATN2, LYPLA1, NANOG,
CRYBG1, PHLDA2, ESR1, DHRS11, OGFOD3, CCR7, CLEC11A, TFPI, TOB1, SPINT1, LITAF, MYLIP, CCL5, IRF8, RNF11, GCHFR, HMGB3, ADCY9, STK17A, LTA4H, TOP1, NOSIP, GATA2, NKG7, XK,
CYP4B1, MKRN1, TM7SF2, CTSE, CD302, SLC34A2, L1TD1, PDGFA, SFTPD, HDAC3, PLEKHF2, ITGA3, EMP2, SRGN, S100A4, ACSF2, MS4A3, HPGD, LGALS13, TOX3, PLAT, NRGN, ZNF589, KIF20A, KRT7,
KLRB1, GPRC5A, CLCA1, FXYD3, AK4, ESRP1, CCDC47, FCRL2, BPGM, CXCL9, TCFL5, BANK1, EPPK1, KRT20, ACTG2, RAB11A, SLC47A1, ANXA6, TCF21, CCNB1, PRKCZ, NTS, SPINK4, NOTCH2NLA, IL7R,
ACOX1, SLC39A8, TTC39A, SCAND1, RAB15, PDZK1IP1, ABCG2, FECH, DNAJC12, HOOK2, COTL1, SAMHD1, SLC38A6, KCNN2, AOC1, CTSW, GLIPR1, ITK, NDRG1, GDF11, EPCAM, IMPA2, CPA3, PHLPP2, GGT1,
SHMT1, TPSAB1, FOXF1, HS3ST1, NID1, AKR7A3, MTMR11, CXADR, RAP2B, RNF128, NETO2, SATB2, WARS1, TACC1, NCOA3, NELL1, UGT2B17, CCL18, BLVRB, COMMD10, CPM, AZU1, SMPDL3A, CDKN1C, UBE3C,
HAL, CD48, AMIGO2, ATP2A3, UPK1A, CD1D, SI, DIO1, KCTD12, BAMBI, OIP5, MBIP, SNX1, RASIP1, NDNF, COL9A3, SFRP1, ATP8B1, TRA2A, GM2A, CASP7, TGFBR3, VCL, STXBP1, PGCKA1,
UGT2B15, NOTCH2, PGC, RCOR1, TSPYL1, IGFBP4, ACAD8, SLCO4C1, TSPAN13, GBP2, PHACTR4, YWHAB, DUOX2, DGKZ, CGA, TP53, HNRNPM, CCL23, SLC43A3, EDN3, PLK1, ALDOB, LIN28A, SGCB

Gene list: PELP1
proline, glutamate and leucine rich protein 1. This gene encodes a transcription factor which coactivates transcription of estrogen receptor responsive genes and corepresses genes activated by other hormone receptors or sequence-specific transcription factors. Expression of this gene is regulated by both members of the estrogen receptor family. This gene may be involved in the progression of several types of cancer. Alternative splicing results in multiple transcript variants. [provided by RefSeq, May 2013] (NCBI Entrez Gene Database, 27043)
Link: https://ncbi.nlm.nih.gov/gene/27043
